Gene list: CPC006 MDST8 6H-calpeptin-10.0
Species: Homo sapiens
Database: Enrichr library LINCS L1000 Chem Pert
Set type: genes differentially expressed after treatment with a drug or compound
Resource: https://clue.io/

Up-regulated or higher (59):
AFF1, AGK, AKAP13, ANK2, ASXL2, ATP2C1, BHLHE40, BIRC2, CAPG, CAPN10, CAPZA2, CCDC85B, CCHCR1, CCL5, CD4, CD6, CGREF1, CH25H, CHMP3, CLCA2, CLEC4A, COMMD4, CYBB, DENR, DNASE1L1,
EGFR, EHMT1, EIF5B, ENDOU, EYA2, FAM149B1, GFAP, GPX2, GTF2H3, H2BC8, HAX1, HEBP1, HERC6, HLF, HLTF, IGFBP6, IL13RA1, ITPR2, IVD, KARS1, KBTBD11, KCNAB1, LHX2, LMX1B, LOC100507009,
NPHP4, NPR2, OGT, PPFIBP2, SIGLEC8, SZRD1, TAPBPL, WHRN, ZSCAN32

Down-regulated or lower (68):
FGF14, CD55, INPP1, ALDH6A1, APOE, LPGAT1, HBB, FKBP4, BZW1, FGA, DUSP1, ZNF83, PTPRJ, CALCRL, CLCNKB, C1orf56, CENPC, HLA-DRA, CLPP, GYG2, PWP1, CADM4, HSPG2, GJC2, AMBN,
CD82, TNIP1, ZNHIT2, ATP6V0E1, ADSL, CAMK2A, ZNF821, BHMT2, BABAM2, EED, CSGALNACT2, ASMT, FZR1, APOOL, AAK1, ATP2A3, KHDRBS1, TRPM3, ARHGAP26, LARP7, HELZ, KIF14, DNAH9, RPL3, PTGDR2,
DRAM1, ASF1A, WASHC3, IPO13, IER3IP1, ALDOB, CXCR3, ABCC8, DOP1A, ATP6V0C, BRD3OS, HUS1, FKBP14, CREBBP, ARHGAP33, CFAP68, BEND5, H3C11
